Organism: Homo sapiens
Source: Harmonizome dataset CMAP Signatures of Differentially Expressed Genes for Small Molecules
Set type: small molecule perturbation
Association: gene-small molecule associations by differential expression of gene following small molecule perturbation
Measurement: gene expression by microarray

Increased expression (98):
AAGAB, APBB1, APC2, ASB1, ATF3, ATP6V1G2, AURKC, BLTP1, BMP5, CA5B, CD58, CELSR3, CHST5, CLCN7, COL4A6, COPG2IT1, DMBT1, DNAJB5, DUSP1, EDA, EGR1, EIF3F, EML2, FBRS, FCGR2B,
FZR1, GBF1, GLB1L, GLRA3, GOLGA8A, GRK2, H4C2, HEATR6, HEMK1, HOXB7, HPR, IFI44, IFIT1, IFIT2, IFIT3, IL33, ITGB1, KCNJ4, KCNK15, KYNU, LAMB4, LOXL3, MEF2D, MEG3, MMP3,
MRAS, MRC2, MST1, N4BP2L2, NF1, OAS1, OASL, ONECUT2, OR10C1, PCYT1A, PDE2A, PDLIM7, PLPPR4, POM121, PPP1R2C, PTBP3, PVR, RAB11B, RECQL5, RMND5A, RNASE2, SCAND2P, SEMA3F, SFI1, SLC22A14,
SLC3A1, SLC9A5, SNCA, SPRED2, SUGP1, SYMPK, THOC5, TMT1A, TNFRSF25, TNFSF15, TP53I11, TRIM29, TTLL4, TUT4, TXK, VPS33A, WSB1, YWHAH-AS1, ZC2HC1C, ZNF268, ZNF440, ZNF471, ZNF710

Decreased expression (97):
- AFAP1 (actin filament associated protein 1)
- ASAP1-IT1 (ASAP1 intronic transcript 1)
- ATAD5 (ATPase family AAA domain containing 5)
- ATP1A3 (ATPase Na+/K+ transporting subunit alpha 3)
- BATF3 (basic leucine zipper ATF-like transcription factor 3)
- BTBD8 (BTB domain containing 8)
- C10orf88 (chromosome 10 open reading frame 88)
- CASP5 (caspase 5)
- CASZ1 (castor zinc finger 1)
- CATR1 (CATR tumorigenicity conversion 1)
- CBX7 (chromobox 7)
- CD82 (CD82 molecule)
- CENPO (centromere protein O)
- CFAP45 (cilia and flagella associated protein 45)
- CHMP6 (charged multivesicular body protein 6)
- CHRNA10 (cholinergic receptor nicotinic alpha 10 subunit)
- CLBA1 (clathrin binding box of aftiphilin containing 1)
- CLCN6 (Cl-/H+ antiporter 6)
- CMKLR2 (chemerin chemokine-like receptor 2)
- CNN1 (calponin 1)
- CNNM1 (cyclin and CBS domain divalent metal cation transport mediator 1)
- CORO1A (coronin 1A)
- CYP7B1 (cytochrome P450 family 7 subfamily B member 1)
- DAGLA (diacylglycerol lipase alpha)
- DEF6 (DEF6 guanine nucleotide exchange factor)
- EDAR (ectodysplasin A receptor)
- EGR2 (early growth response 2)
- ELOA2 (elongin A2)
- EYA3 (EYA transcriptional coactivator and phosphatase 3)
- FAAP100 (FA core complex associated protein 100)
- FAM120C (family with sequence similarity 120 member C)
- FGF23 (fibroblast growth factor 23)
- FMO4 (flavin containing dimethylaniline monoxygenase 4)
- FZD7 (frizzled class receptor 7)
- GNG3 (G protein subunit gamma 3)
- GPC3 (glypican 3)
- HERC3 (HECT and RLD domain containing E3 ubiquitin protein ligase 3)
- HERC4 (HECT and RLD domain containing E3 ubiquitin protein ligase 4)
- HSD17B14 (hydroxysteroid 17-beta dehydrogenase 14)
- HSD17B8 (hydroxysteroid 17-beta dehydrogenase 8)
- HSPA1L (heat shock protein family A (Hsp70) member 1 like)
- IFT140 (intraflagellar transport 140)
- IGFBP1 (insulin like growth factor binding protein 1)
- IL20RA (interleukin 20 receptor subunit alpha)
- IL32 (interleukin 32)
- IQSEC2 (IQ motif and Sec7 domain ArfGEF 2)
- KHDRBS2 (KH RNA binding domain containing, signal transduction associated 2)
- KRT20 (keratin 20)
- KRT34 (keratin 34)
- LGALS4 (galectin 4)
- LMO7 (LIM domain 7)
- LPAR4 (lysophosphatidic acid receptor 4)
- LPAR6 (lysophosphatidic acid receptor 6)
- LRP5L (LDL receptor related protein 5 like (pseudogene))
- MAST3 (microtubule associated serine/threonine kinase 3)
- MDFI (MyoD family inhibitor)
- MED31 (mediator complex subunit 31)
- METTL16 (methyltransferase 16, RNA N6-adenosine)
- MFHAS1 (multifunctional ROCO family signaling regulator 1)
- MGAT4A (alpha-1,3-mannosyl-glycoprotein 4-beta-N-acetylglucosaminyltransferase A)
- MRPL44 (mitochondrial ribosomal protein L44)
- MTA2 (metastasis associated 1 family member 2)
- MTSS2 (MTSS I-BAR domain containing 2)
- NEUROD1 (neuronal differentiation 1)
- NOL10 (nucleolar protein 10)
- NPIPB15 (nuclear pore complex interacting protein family member B15)
- OCA2 (OCA2 melanosomal transmembrane protein)
- P2RY6 (pyrimidinergic receptor P2Y6)
- PATJ (PATJ crumbs cell polarity complex component)
- PBOV1 (prostate and breast cancer overexpressed 1)
- PDE6B (phosphodiesterase 6B)
- PLA2G1B (phospholipase A2 group IB)
- PLD2 (phospholipase D2)
- PMCHL1 (pro-melanin concentrating hormone like 1 (pseudogene))
- PPP4R3B (protein phosphatase 4 regulatory subunit 3B)
- PRB3 (proline rich protein BstNI subfamily 3)
- PRKG2 (protein kinase cGMP-dependent 2)
- RAPGEFL1 (Rap guanine nucleotide exchange factor like 1)
- RUNDC3B (RUN domain containing 3B)
- SEC14L2 (SEC14 like lipid binding 2)
- SLC20A2 (solute carrier family 20 member 2)
- SLC4A8 (solute carrier family 4 member 8)
- SLC6A20 (solute carrier family 6 member 20)
- SLC9A3 (solute carrier family 9 member A3)
- SMPD2 (sphingomyelin phosphodiesterase 2)
- SPTBN2 (spectrin beta, non-erythrocytic 2)
- SYNPO (synaptopodin)
- TAGLN (transgelin)
- TBKBP1 (TBK1 binding protein 1)
- TCEAL2 (transcription elongation factor A like 2)
- TNFSF9 (TNF superfamily member 9)
- TRAPPC13 (trafficking protein particle complex subunit 13)
- TSNAXIP1 (translin associated factor X interacting protein 1)
- ZNF286A (zinc finger protein 286A)
- ZNF480 (zinc finger protein 480)
- ZNF671 (zinc finger protein 671)
- ZNF747 (zinc finger protein 747)

Gene list: testosterone-4676
